Organism: Homo sapiens
Source: Harmonizome dataset LINCS L1000 CMAP Signatures of Differentially Expressed Genes for Small Molecules
Set type: small molecule perturbation
Association: gene-small molecule associations by differential expression of gene following small molecule perturbation
Measurement: gene expression by L1000 assay

Increased expression (44):
- HLA-DQA1 (major histocompatibility complex, class II, DQ alpha 1)
- CXCL11 (C-X-C motif chemokine ligand 11)
- PTGER4 (prostaglandin E receptor 4)
- WT1 (WT1 transcription factor)
- ARNT2 (aryl hydrocarbon receptor nuclear translocator 2)
- MTMR11 (myotubularin related protein 11)
- TLE4 (TLE family member 4, transcriptional corepressor)
- IGFBP5 (insulin like growth factor binding protein 5)
- PDE10A (phosphodiesterase 10A)
- EEF1A2 (eukaryotic translation elongation factor 1 alpha 2)
- RPS4Y1 (ribosomal protein S4 Y-linked 1)
- 1060P11.3
- ORC1 (origin recognition complex subunit 1)
- OLFM4 (olfactomedin 4)
- ADGRG6 (adhesion G protein-coupled receptor G6)
- OSBPL10 (oxysterol binding protein like 10)
- MYRF (myelin regulatory factor)
- HBB (hemoglobin subunit beta)
- MMP12 (matrix metallopeptidase 12)
- DDX3Y (DEAD-box helicase 3 Y-linked)
- QPCT (glutaminyl-peptide cyclotransferase)
- MEST (mesoderm specific transcript)
- MICALL1 (MICAL like 1)
- PLA2G4A (phospholipase A2 group IVA)
- SGK1 (serum/glucocorticoid regulated kinase 1)
- REG1A (regenerating family member 1 alpha)
- STAR (steroidogenic acute regulatory protein)
- AMIGO2 (adhesion molecule with Ig like domain 2)
- CPS1 (carbamoyl-phosphate synthase 1)
- PLCL1 (phospholipase C like 1 (inactive))
- FBP1 (fructose-bisphosphatase 1)
- SRGN (serglycin)
- CXCL9 (C-X-C motif chemokine ligand 9)
- CD40 (CD40 molecule)
- ST6GALNAC5 (ST6 N-acetylgalactosaminide alpha-2,6-sialyltransferase 5)
- LDOC1 (LDOC1 regulator of NFKB signaling)
- CXCL10 (C-X-C motif chemokine ligand 10)
- CHST15 (carbohydrate sulfotransferase 15)
- CYP3A5 (cytochrome P450 family 3 subfamily A member 5)
- ALDOB (aldolase, fructose-bisphosphate B)
- ADAMDEC1 (ADAM like decysin 1)
- TFF1 (trefoil factor 1)
- MMP9 (matrix metallopeptidase 9)
- JCHAIN (joining chain of multimeric IgA and IgM)

Decreased expression (38):
- ACP6 (acid phosphatase 6, lysophosphatidic)
- BAG2 (BAG cochaperone 2)
- C6orf62 (chromosome 6 open reading frame 62)
- CD59 (CD59 molecule (CD59 blood group))
- CEACAM6 (CEA cell adhesion molecule 6)
- CNPY3 (canopy FGF signaling regulator 3)
- EGFR (epidermal growth factor receptor)
- FABP5 (fatty acid binding protein 5)
- FABP7 (fatty acid binding protein 7)
- GPM6B (glycoprotein M6B)
- IFI27 (interferon alpha inducible protein 27)
- IFI44L (interferon induced protein 44 like)
- IFIT1 (interferon induced protein with tetratricopeptide repeats 1)
- IL13RA2 (interleukin 13 receptor subunit alpha 2)
- ISG15 (ISG15 ubiquitin like modifier)
- KRT5 (keratin 5)
- LMO3 (LIM domain only 3)
- LMO4 (LIM domain only 4)
- LPL (lipoprotein lipase)
- LYPLA1 (lysophospholipase 1)
- MARCKS (myristoylated alanine rich protein kinase C substrate)
- MCOLN1 (mucolipin TRP cation channel 1)
- MYO1B (myosin IB)
- PERP (p53 apoptosis effector related to PMP22)
- PIP (prolactin induced protein)
- QDPR (quinoid dihydropteridine reductase)
- RBP1 (retinol binding protein 1)
- RPL37A (ribosomal protein L37a)
- RPS11 (ribosomal protein S11)
- SLC15A2 (solute carrier family 15 member 2)
- SRPX (sushi repeat containing protein X-linked)
- SYBU (syntabulin)
- TENT5A (terminal nucleotidyltransferase 5A)
- TFAP2B (transcription factor AP-2 beta)
- TRIO (trio Rho guanine nucleotide exchange factor)
- TSPAN13 (tetraspanin 13)
- XIST (X inactive specific transcript)
- ZIC1 (Zic family zinc finger 1)

Set: BRD-K45735142_-666_A375_6.0_h_10.0_um
